# K562 ROSCOVITINE 10NM 24H

Organism: Homo sapiens
Source: Enrichr library Sciplex Drug Perturbation Signatures 2025
Set type: genes differentially expressed after treatment with a drug or compound
Resource: https://jaspar.elixir.no/

Up-regulated or higher (499):
ABCC4, ACTN4, ACTR3B, ADAM10, ADAM17, AGPAT5, AHCYL2, AK1, AKIRIN1, AKR1A1, ALDH1A1, ALKBH5, AMN1, ANK1, ANKRD27, ANP32A, ANTXR2, AP2B1, APLP2, ASH1L, ATAD2, ATF6, ATP11C, ATP13A2, ATP2B1,
ATP5F1A, ATP5F1B, ATP6V0A1, ATP6V0A2, ATXN2, ATXN7L1, AVL9, B4GALT5, BAZ1A, BCAT1, BCL2L1, BICD1, BIRC6, BOD1L1, BPTF, BRD4, BRIP1, BST2, CALU, CAPZA1, CARD11, CATSPERB, CCDC18, CCSER2, CCT5,
CCT6A, CDC42BPA, CDC7, CDC73, CDK12, CDK19, CDK5RAP2, CDK6, CDKL1, CELF1, CENPF, CEP104, CEP350, CEP57L1, CFDP1, CHCHD3, CHD1L, CHD4, CHD8, CHORDC1, CKAP5, CLIC1, CLTC, CMC4, CNOT10,
CNOT4, COX6C, COX7A2, CPEB3, CPEB4, CRK, CTCFL, CTDSP2, CTSD, CXXC5, DCAF16, DCAF6, DCAKD, DCHS2, DCLRE1C, DCUN1D4, DDX10, DDX6, DEK, DENND1A, DENR, DHX9, DIAPH1, DIDO1, DIP2A,
DLGAP5, DNAH14, DNAJC11, DNAJC16, DNAJC7, DNAJC8, DNPEP, DROSHA, DYNC1H1, DYRK1A, EEF1A1, EEF2, EFTUD2, EIF2A, EIF2AK1, EIF3I, EIF4B, EIF4G1, ELP4, EMC3, EMSY, EP300, EPAS1, EPC1, EPHB6,
EPS15L1, ERC1, ESPL1, ESYT2, EXOSC5, FAM13A, FAM168B, FAR1, FARSA, FBL, FBXO42, FBXW4, FCHSD2, FKBP5, FLNA, FLNB, FRYL, FTL, FUS, FYB1, FYCO1, GAK, GALK2, GALNT11, GAPDH,
GCC2, GFOD1, GLG1, GLRX2, GMDS, GMNN, GMPS, GNA11, GNB1, GNGT1, GNPTAB, GPATCH8, GPBP1L1, GPC5, GRAP2, GRB10, GSPT1, GTF2IRD2B, H3-3B, HADHA, HBG1, HBG2, HERC1, HERC4, HIBADH,
HIC2, HM13, HNRNPD, HNRNPDL, HOMER2, HSDL2, IARS2, IGF2BP1, IGF2R, IKBKB, IL6ST, ILRUN, INTS13, INTS6L, INTS7, INTS9, IP6K1, IPO11, IPO7, IQGAP2, IREB2, IRF3, IST1, JUP, KCNQ5,
KCP, KDM3B, KHDC4, KIF5B, KMT2C, KPNB1, KRT8, KTN1, LAMTOR4, LAPTM4B, LARP1B, LARP4B, LATS1, LDAH, LOC112694756, LPIN1, LRBA, LRRFIP1, LYAR, LYRM4, MACF1, MACROH2A1, MAP2K1, MAP4K3, MAP4K4,
MAP7, MAPK1, MAPK8, MARCHF3, MARK2, MED13L, MEX3A, MIB1, MIGA1, MIMS1, MKI67, MLEC, MMP12, MROH1, MRPL1, MRPL37, MSI2, MTDH, MTHFD1, MTHFR, MTIF2, MYB, MYCBP2, MYO18A, MYO19,
MYO1D, NAP1L4, NBAS, NCKAP1, NDUFV3, NEMF, NETO2, NF1, NFATC3, NIPBL, NLK, NOL9, NR2C2, NR3C1, NUDT4, NUP188, NUP205, NUP214, NUP98, OGDH, OGFOD1, OGT, OPA3, OSBPL8, OSBPL9,
OSTC, OTUD7B, P2RX1, P4HB, PA2G4, PAPOLG, PBRM1, PCSK6, PDIA4, PDIA5, PDS5B, PEX14, PHACTR2, PHB2, PHF12, PHIP, PI4KA, PIAS1, PICALM, PIEZO1, PIGX, PIP5K1A, PKN2, PLD3, PLEKHA5,
PLOD1, PNISR, POLR1B, POLR2L, POU6F2, PPARGC1B, PPIP5K2, PPP1R12B, PPP1R9B, PPP2R5C, PRDM2, PRKCB, PRKCSH, PRKDC, PRPF38A, PRPF40A, PRR14L, PRRC2B, PSIP1, PSMA1, PTCD3, PTGES2, PTGES3, PTPRS, PTTG1IP,
PUS7, QRICH1, RAB3GAP2, RABEP2, RACK1, RAPGEF1, RARS1, RARS2, RBM15, RBM28, REEP3, RELCH, RETREG3, RFX7, RIC8B, RMND1, RNASE3, RNF215, RNF217, RNF24, RNGTT, RO60, ROCK1, RPL15, RPL23A,
RPL27A, RPL32, RPL7, RPS13, RPS2, RPS3A, RPS5, RPS6KA3, RPTOR, RRM1, RRP1B, RRP36, RSF1, RSL1D1, SACK1D, SAP130, SCAF8, SDHC, SEC14L1, SENP5, SERPINA2, SERPINB6, SERPINB9, SET, SGMS1,
SH2B1, SIL1, SIN3A, SINHCAF, SLC10A7, SLC19A1, SLC25A13, SLC25A21, SLC44A5, SLC6A4, SLC6A6, SLMAP, SLTM, SMCHD1, SNX19, SNX6, SNX9, SORBS1, SPRED1, SPTBN1, SQSTM1, SRBD1, SREBF2, SRMS, SRP54,
SRPK1, SRRM2, SRRT, STAG2, STAT5A, STAT5B, STIM1, STX8, SUCO, SUGP2, SUMF1, SUPT16H, SYNJ1, SZRD1, TADA2A, TAF12, TAF1D, TALDO1, TAMM41, TAOK3, TARS1, TCF3, TENM1, TFPI, TGDS,
TGFB1, THOC1, TIPIN, TMEM108, TMEM120B, TMEM161A, TMEM168, TMEM184C, TMEM267, TNFAIP8, TNFRSF1B, TNRC6C, TOP1, TOP2B, TOR1B, TP63, TPCN1, TPM3, TRAF3, TRAPPC12, TRIM56, TRRAP, TTBK2, TTC3, TUBD1,
TUSC3, TXNDC11, TXNIP, TYW1B, UBA6, UBE2I, UBE2L3, UBE2M, UBE3C, UBR2, UBR4, UBTF, UEVLD, UGGT1, UNC13D, URM1, USP14, USP34, USP4, USP48, USP9X, UTP4, VCP, VKORC1L1, VMP1,
VTI1A, WDR43, WNK1, WWOX, WWP1, XIAP, XPO1, XPO6, XPO7, YAF2, YARS1, YIPF5, YWHAG, ZBTB43, ZC3HAV1, ZCCHC8, ZDHHC8, ZFP64, ZHX3, ZMYND11, ZNF398, ZNF652, ZNRF1, ZYG11B

Down-regulated or lower (499):
FBXL13, IGF2BP3, SLC43A3, PRDX2, ERP29, MBNL1, SQLE, RPS6KB1, RUNX1, PARP1, EVL, SYNCRIP, NEB, RAB28, ZBTB20, KIAA0319L, SLCO2B1, ZNF81, TAF3, COXFA4, KDELR1, TGOLN2, CLIP2, INVS, AGAP1,
CYB5R4, APTX, ASH2L, SFPQ, DOCK8, TM7SF3, TLK2, CCNY, SEL1L3, STRBP, RFC2, MARK3, CSNK1D, MCPH1, R3HDM2, FANCL, NCOR1, TPX2, SFTPA2, NT5DC3, GATA3, TNRC6B, ZFAND3, CABIN1, SCML2,
OSBPL3, SIPA1L1, ARMC8, SATB2, WRN, ZDHHC14, RAP1B, RPL30, HBZ, ARID1B, HSP90B1, ADAMTS3, HSPA5, FANCA, KCNK1, UNKL, TMEM131, SHCBP1, CLCN3, KIAA1958, RCOR1, DAPK1, ARL8B, SLC25A19, SNRNP40,
MOB1B, PRR16, SLC38A1, GOLGA4, PUM1, MAN1A2, RPSA, MAP3K5, HMGCS1, UPF3A, PHF14, PIGU, SLC44A2, LIN54, TBPL1, CDYL, SCAI, SLC9A1, CNKSR3, PRDM10, SAMTOR, ZNF292, DNM2, NSMCE2, TTLL10,
PHF20, SMARCAD1, PARK7, LONP1, RTN4, DHX15, CYBA, NUDC, SMAD3, ABHD2, WDR26, DNAJC2, DHDDS, SMAP1, MRTFB, NFE2L2, MAP3K20, GLYR1, ACIN1, VPS51, MTPN, VIRMA, ZCCHC7, PRKCA, SCYL2,
KDM2B, RHBDD2, TNIK, MAGT1, TBL1X, SLC16A1, ATIC, NUDT3, HSPB1, PPIB, ZNF124, UBE2D2, KYNU, TNPO2, RNF168, CRPPA, BLM, RABGAP1L, KLHL23, HELZ, ADARB1, CD163L1, AP3B1, VAPA, AREL1,
AHCTF1, PCNT, PPP2R2A, ZNF609, PARVB, MICAL2, STRN, ECE1, AGGF1, RNASE1, VCPIP1, NCAM2, MAPKAP1, NR6A1, ARHGAP11B, RPL36, CDH12, SMAD2, FBXO28, CDKAL1, SEC24B, HIP1, TRPC4AP, TNRC18, CCT8,
SMAGP, TIMP1, TEX10, SSBP3, DOCK9, GPR107, ACSL4, PCLAF, GBE1, FANCI, NUSAP1, FHIT, BHLHE40, MTHFD1L, MOB3B, IARS1, ELOVL5, KSR1, RNF115, RHEB, GSK3B, RBM6, FANCD2, LARS2, BMPR1A,
DCUN1D5, ATP13A3, ZC3H8, MYLIP, CLINT1, TIAM2, SNRNP70, RBM33, KLHL20, LYN, ZMYM2, ALDH1A2, ATP11B, PWP1, DCAF10, RBBP5, RAB27A, PTMA, USP32, RPL19, GCLM, RDX, ANK3, DNMT1, MYO9B,
GTF2E2, PPP6R2, GDNF, DENND4A, WDR33, VPS13C, SLC40A1, LRIF1, PTER, CSPP1, CFAP161, SEH1L, ZFC3H1, MAP4, RPS18, BCAT2, DNAJC9, CLIP1, PPFIA1, HOOK3, DNAAF9, FBXL17, SLC27A5, RHOT1, SCMH1,
FOXK1, CLASP2, CHD9, SUSD6, MAP1B, YIPF4, TTC28, UBR5, NUMB, DHCR24, GPBP1, METTL8, AFG1L, PUM2, PPP1R12A, VIM, SYNJ2, PACS1, REPS1, VCL, BRWD3, LRRFIP2, ESYT1, AKAP11, TTL,
SAFB, NLN, EGFL7, CTBP2, ZNF431, PRAME, CBFA2T2, TPST2, MRI1, TRMT1L, CDK8, RAB21, RELN, STK24, MED13, WDTC1, ADAMTS6, WAC, ATG7, AP2S1, TEAD1, IGF2BP2, NAP1L1, AFF4, CERS6,
HBA1, VPS13B, ADGRV1, MDN1, AKT2, ARHGAP6, LIMS1, SRSF4, FGD6, KLHDC10, TMOD3, DSPP, ACLY, PPIG, SLC25A25, FCGR2A, ZNF644, PDE3B, DOCK2, LMAN2, NAF1, NVL, CAB39, ETF1, MARCHF5,
ERMAP, MBOAT2, IGFBP5, CEMIP2, TPR, TMOD1, RPS11, MBOAT7, CAPZB, KIF2C, UBAP2L, POLA1, TWSG1, MSN, CDC45, RAB11FIP1, BMPR2, PPARD, ERI1, TRAPPC10, KPNA6, RCC1L, LTBP1, PLA2G12A, ESR1,
FUBP3, TBCE, PPP6C, NFE2, XPR1, IBTK, DOCK11, AGFG1, LSM12, RPS19, MTOR, TFRC, MBD5, COMT, CEP85, HLCS, RNFT2, VAPB, CREBBP, LBR, SETDB2, SEMA4B, RPL8, KANSL1, CRKL,
BAZ2B, SIK3, KCNJ14, RAB2A, RPL18, KCTD20, ETFA, PHKB, ABL2, GNAQ, PCMTD1, GNPDA1, STAT3, PARD6B, KIF2A, TUBB, CASS4, GOLM2, ACACA, CAPN7, ZNF276, AFDN, MTCH2, FOXRED2, MVD,
KDM4B, ELOVL6, CBX5, USP15, REV3L, ZEB2, GIT2, SFI1, SCN9A, HIPK2, METTL15, SRP72, ATRN, ANP32B, SLC1A5, XRN1, SND1, HP1BP3, SMARCA2, DIAPH3, UBR3, MSL2, ORC3, PLEKHB2, SSH2,
GPN2, PHF3, NT5DC2, STRN3, TET1, UFL1, MED27, HADHB, RUBCN, TRPS1, IPO9, TBC1D23, PLCL1, PLIN3, BLVRB, ARID4B, SECISBP2L, FBXO17, UBR1, GABRG3, SEC62, NCALD, OCIAD1, WDR11, MSH2,
ETNK1, RB1, DTL, NCOA7, ATF7IP2, STIP1, CASP8AP2, SOX6, RPRD1B, FDPS, COG5, LRPPRC, RPL4, MARK4, ACSS2, TRIM33, ABI1, NCOA6, FBXO11, ZNF148, CSDE1, MARCHF7, IMMP2L, GATA1, ERGIC1,
FBXO34, GART, LRRC8B, WASF2, GPHN, R3HDM1, GYS1, GIGYF2, TAF15, LINS1, MPZL1, ZFPM2, ACAP2, PPP2R1A, ZNF789, NRDC, BACH2, INO80, TAF2, KMT2E, SELENOI, UBAP1, ERBIN, RPL7A
